Organism: Mus musculus
Source: Enrichr library SysMyo Muscle Gene Sets
Set type: genes differentially expressed in disease samples or models against controls
Resource: http://sys-myo.rhcloud.com/

Up-regulated or higher (296):
AB124611, Abcc3, Abcg1, Abracl, Actr3, Adam8, Adgre1, AF251705, Ahnak2, AI467606, AI504432, Aif1, Akr1b8, Alox5ap, Ampd2, Ankrd10, Anxa5, Ap1s1, Apobec3, Apoc2, Arhgap11a, Arhgap30, Arhgap45, Arhgap9, Arl4c,
Arrb2, Arrdc1, Dok1, Atp6v0d2, Atp8b4, B3gnt8, B4galnt1, B4galt6, Basp1, Birc5, Btk, Bub1, Bub1b, C1qa, C1qb, C1qc, C3ar1, Calhm6, Camkk2, Capg, Ccl12, Ccl3, Ccl4, Ccl7, Ccn4,
Ccna2, Ccnb1, Ccnf, Ccr5, Cd180, Cd300lb, Cd44, Cd52, Cd53, Cd68, Cd72, Cd74, Cdc20, Cdc6, Cdca3, Cdca5, Cdca7l, Cdca8, Cdk1, Cdk2, Cenpe, Cep55, Cers6, Cgas, Cgref1,
Chil3, Ckap2, Ckap2l, Cks1b, Clec4d, Clspn, Col6a2, Coq8b, Coro1a, Coro2a, Cotl1, Coxfa4l3, Csf1r, Csf2ra, Cstb, Ctss, Ctsz, Cxcl10, Cyba, Cybb, Cyp4f18, Cyth4, Dnmt1, Dock2, Dok2,
Dram1, Efhd2, Emilin2, Emp3, Espl1, Ezr, F7, Faap20, Fat1, Fcer1g, Fcgr1, Fcgr4, Fcrl2, Fermt3, Fgr, Fkbp10, Fkbp1b, Fmn1, Frrs1, Fyb1, Gal, Galns, Glb1, Glipr1, Gm17122,
Gm5547, Gpnmb, Gpr35, Gpr65, Gpsm3, Grn, H2-Aa, H2-Ab1, H2-DMb1, H2-Eb1, Haus8, Havcr2, Hck, Hcls1, Hells, Hexa, Hexb, Hk3, Dap, Ifi204, Ifi209, Ikbke, Il10ra, Il7r, Inpp5d,
Iqgap1, Itga7, Itgax, Itgb2, Itm2c, Itpripl2, Kcnn4, Kif22, Krt18, Krt8, Lair1, Laptm5, Lcp2, Lgmn, Limd2, Lpxn, Lst1, Ltbp2, Ly86, Ly9, Man2b1, Marcksl1, Mcm3, Mcm5, Mcm6,
Mefv, Mlkl, Mmp12, Mmp13, Mms22l, Mpeg1, Ms4a4c, Ms4a6c, Ms4a6d, Ms4a7, Msln, Msr1, Mthfd1l, Mthfd2, Mymk, Mymx, Myo1f, Myo1g, Naip5, Ncapg, Ncapg2, Nckap1l, Ndrg4, Nherf1, Niban2,
Npc2, Nrros, Oas3, Oasl1, Olfml2b, Osm, P2ry13, P2ry6, Pbk, Pclaf, Pdpn, Pf4, Pgd, Pkib, Plcg2, Pld3, Pld4, Plk1, Plxnb2, Pmaip1, Prc1, Psat1, Pstpip1, Tep1, Ptpn6,
Rac2, Rassf5, Rassf7, Rbm47, Reep4, Rassf4, Rnase6, Rpl13a, Rrad, Rrm2, S100a4, S100a6, Sash3, Selplg, Serpinb1a, Sfrp2, Sgo2a, Sh3bgrl3, Sirpa, Slamf7, Slamf9, Slc12a9, Slc15a3, Slc37a2, Slc38a1,
Slc7a5, Lat2, Slfn1, Slfn2, Slfn4, Slfnlnc, Slpi, Smarcd2, Smim3, Soat1, Sox11, Sprr1a, Stab1, Steap1, Stx11, Syce2, Tcf19, Tcirg1, Tgfb1, Tgfbi, Themis2, Tifab, Tlr1, Tlr13, Tmem106a,
Tmem164, Tmem229b, Tmem51, Tnfrsf13b, Lcp1, Trem2, Trerf1, Trim30d, Tspo, Ttk, Ttyh3, Tubb6, Tyrobp, Ubash3b, Ucp2, Unc93b1, Vav1, Was, Wdhd1, Wfdc17, Zfp593os

Gene set: MGS1359 Murine male age12wk tib anterior day3 post cardiotoxin injection v day0 GSE45577
Study: GSE45577
